Gene list: BRD-K72636697_QL-X-138_PC3_24_h_1.11_um
Species: Homo sapiens
Database: Harmonizome dataset LINCS L1000 CMAP Signatures of Differentially Expressed Genes for Small Molecules
Set type: small molecule perturbation
Association: gene-small molecule associations by differential expression of gene following small molecule perturbation
Measurement: gene expression by L1000 assay

Increased expression (56):
- 1060P11.3
- ABCA8 (ATP binding cassette subfamily A member 8)
- ACKR1 (atypical chemokine receptor 1 (Duffy blood group))
- ACTA2 (actin alpha 2, smooth muscle)
- ADD3 (adducin 3)
- ADGRF5 (adhesion G protein-coupled receptor F5)
- AKR1B10 (aldo-keto reductase family 1 member B10)
- ALDH1A1 (aldehyde dehydrogenase 1 family member A1)
- BHLHE41 (basic helix-loop-helix family member e41)
- BLNK (B cell linker)
- CD24 (CD24 molecule)
- CD36 (CD36 molecule (CD36 blood group))
- CHI3L1 (chitinase 3 like 1)
- CLIC5 (CLIC family member 5)
- CLU (clusterin)
- COL14A1 (collagen type XIV alpha 1 chain)
- CPE (carboxypeptidase E)
- CRISP3 (cysteine rich secretory protein 3)
- CSGALNACT1 (chondroitin sulfate N-acetylgalactosaminyltransferase 1)
- CTSA (cathepsin A)
- CXCL12 (C-X-C motif chemokine ligand 12)
- DCN (decorin)
- EDN1 (endothelin 1)
- ENPP1 (ectonucleotide pyrophosphatase/phosphodiesterase 1)
- EPHX1 (epoxide hydrolase 1)
- ETV1 (ETS variant transcription factor 1)
- FABP4 (fatty acid binding protein 4)
- GOLGA8A (golgin A8 family member A)
- GPX3 (glutathione peroxidase 3)
- ID4 (inhibitor of DNA binding 4)
- IGF1 (insulin like growth factor 1)
- ITM2A (integral membrane protein 2A)
- KCNE4 (potassium voltage-gated channel subfamily E regulatory subunit 4)
- KLF9 (KLF transcription factor 9)
- NET1 (neuroepithelial cell transforming 1)
- PDGFD (platelet derived growth factor D)
- PDK4 (pyruvate dehydrogenase kinase 4)
- PER3 (period circadian regulator 3)
- PILRB (paired immunoglobin like type 2 receptor beta)
- PLPP1 (phospholipid phosphatase 1)
- PTCH1 (patched 1)
- RAPGEF2 (Rap guanine nucleotide exchange factor 2)
- RBKS (ribokinase)
- RGL1 (ral guanine nucleotide dissociation stimulator like 1)
- SCGB1D2 (secretoglobin family 1D member 2)
- SELENOP (selenoprotein P)
- SGK1 (serum/glucocorticoid regulated kinase 1)
- SLC1A4 (solute carrier family 1 member 4)
- SPARCL1 (SPARC like 1)
- SPRY1 (sprouty RTK signaling antagonist 1)
- TENT5A (terminal nucleotidyltransferase 5A)
- TIMP3 (TIMP metallopeptidase inhibitor 3)
- TNFRSF21 (TNF receptor superfamily member 21)
- TSPAN13 (tetraspanin 13)
- TXNIP (thioredoxin interacting protein)
- ZSCAN18 (zinc finger and SCAN domain containing 18)

Decreased expression (20):
BNIP3, CA12, CXCL8, ELOVL6, FADS1, FAR2, GATA3, HSPA8, IL13RA2, KDM3A, MATN2, MMP12, PBX3, PRKCA, RAD23B, S100A2, SFN, SMC1A, TLE1, TMEM158
